Organism: Homo sapiens
Source: Harmonizome dataset LINCS L1000 CMAP CRISPR Knockout Consensus Signatures
Set type: gene perturbation
Association: gene-gene associations by differential expression of gene A following perturbation of gene B
Measurement: gene expression by L1000 assay

Increased expression (249):
HSPA1A, MAGEA3, LUM, SPINK1, IRS2, CCNF, UCHL1, PCDH17, PLIN2, CTSZ, ABHD4, RFTN1, HMGCS2, SPRY2, CES1, AEBP1, STK10, SOCS2, RGS5, PEG10, FZD2, EXT1, KRT18, AGT, RHOBTB3,
HSPA5, SLC75A1, LIPG, ENG, IGFBP2, CACNA2D2, TTR, ELN, XYLT1, AKR1C2, TSPAN8, MECOM, FGA, GALNT7, SLC20A1, VAV3, PAN2, MBNL1, HMOX1, MGP, IL17RB, WIF1, TM4SF1, IER5, MXRA8,
NNMT, ITGA5, KRT19, ANKRD10, SPRED2, SLC2A3, PIR, CHAC1, BTG1, LCP1, RGS16, MAGEA12, NRCAM, FAM107A, ZMIZ1, HOPX, ATP1A1, FASN, EFNB2, IER3, AKR1C1, SLC7A11, CDC20, LAMP1, SNRNP70,
RGS4, RRBP1, CRISPLD2, ACADVL, BASP1, TESC, IGFBP4, RAMP1, PCDH9, PLXNA2, FGG, MFAP3L, MAGEA1, COL3A1, CRP, CDK5RAP3, RETREG2, CANT1, TXLNA, TCF4, NR0B1, KIF1A, AMDHD2, MFAP2, MMP7,
AHR, LIMCH1, CASP2, STC2, TLE1, GAREM1, MT1M, ZBTB16, C9, SLC2A1, ASXL1, PPARG, MID1, PTPRCAP, MEIS1, PNMA2, GNA11, SWAP70, DACT1, PPFIBP2, AKAP8L, CCNB1, PLCB3, ATP1A2, DDR2,
CBS, TIMP4, S100A11, SPRY1, MRC2, PLPPR4, PLPP3, PID1, BEX1, PGGHG, ADGRG2, SERPING1, LMNB1, EIF1AY, NEAT1, ADGRG1, ALAS1, PTN, PRRC2C, PHLDA1, APOB, PDIA3, SPATA20, INHBA, FGL1,
ABCA8, APOLD1, GNG11, FZD10, CXCL13, KDM5D, MVP, ARID4A, ARFIP2, MARCKS, SLC7A5, KRAS, SORBS2, MPPED2, TP53BP1, NID2, NAA15, IKBKE, PRR16, PCOLCE, LRRC32, GRIA2, VTN, NES, MTF2,
SKIC2, SGCE, DYNC1LI2, RAB14, CST7, IDH1, CCNL2, TENT5A, TUBA4A, EVA1B, SMAD7, TIMP1, IRAG2, LDB2, KEAP1, CCL4, NTM, RAP1GAP, MAGED1, JAK1, RGCC, FKBP10, UGT2B4, WBP11, NOAZFP,
SLC6A1, INHBB, ZNF692, TENM4, RAB20, STX4, ARAP2, FXYD6, GGH, DYNLL1, ARL6IP1, FOSB, GGT5, CD81, SCD, ADGRB3, CRELD2, OLFML3, DNAJB2, ARGLU1, HSPA6, ARPC4, DCHS1, RPS4Y1, STK25,
NR2F1, GCLM, LHFPL6, AQP4, FCN3, PDGFRA, ZNF589, BGN, USP47, IGF2R, ZCCHC2, ZNF721, SYT17, CCL19, TMEM204, FYN, SEL1L3, DNM1L, COCH, CHKA, BCHE, SMARCC2, C1S, SLC6A6

Decreased expression (249):
IFI27, XIC, IFIT1, CSTA, CETN2, RNF130, S100A7, F2RL1, SLC6A8, S100A8, RAB4A, SPRR1B, S100A9, PRDX2, CCNB2, CRYL1, FGF13, UBE3C, FZD6, SDC1, ACKR3, TFAP2C, MRS2, NELL1, S100A14,
BTG3, IDH2, DEFB1, PCLAF, NFE2L2, GMPR, SELENOP, CASP10, PDZK1IP1, RIGI, ISG15, MX1, MYO5C, CD44, CEACAM5, AKR7A2, GCA, PSIP1, IFITM1, SLC25A46, SFRP1, CST6, KRT6A, RXYLT1, SCGB1D2,
SPINK5, CSGALNACT1, DHRS7, CXCL1, RAD51AP1, CALML5, RPL36, CCNB1IP1, HMG20B, AREG, CAMK2N1, WFDC2, SNHG32, DDX60, IFIT5, PGAM1, ALDH1A3, FBP1, RGS10, CLCA2, SH3YL1, CD74, SELL, RAB40B, COMMD10,
FSD1, CALD1, SCGB2A1, NVL, OAT, VAMP7, LYZ, TPPP3, MT1E, ADI1, ANXA3, DNAJB6, MX2, PI3, RHOB, SLC6A14, DNAJC15, FXYD3, PRDX3, MFAP5, TNFSF10, RAB38, TNFAIP8, SUB1, IMPA2,
CENPU, PSME1, IFIH1, TSPAN1, GRB7, MYB, BPHL, CCP110, ST6GALNAC2, CXCL3, TUBB2A, SPAG1, IFT57, FCGR2B, RNASET2, RTP4, DPYD, TMSB15A, CSF2RB, EHBP1, LAGE3, ZNF185, MT2A, RPS5, ID4,
ME2, CHST15, EAPP, EML1, PCSK1N, ATG5, HOXB2, NAT1, MT1HL1, ABHD10, ADGRG6, MRPS33, SPARC, RAB25, CAB39, TCTN1, PMM2, ACAT1, OSBPL3, VSNL1, AHNAK2, TNC, AGPAT5, TOX3, DIP2C,
CCNE2, XPO7, RRM2, SLC25A5, STOM, VBP1, PAK1, DCUN1D4, GLB1L2, PLGRKT, PSMD10, GLO1, PDP1, HACD3, KRCC1, KRT1, KLK6, CYFIP2, SSR4, IFIT3, FCER1A, ADAM28, COBLL1, SAMD9, SKIC8,
ALAD, DMAC2L, UQCR11, DEGS1, NQO2, EMX2, FNTA, RSAD2, BSG, CEACAM6, GBA3, PLEKHJ1, STK39, ADRA2A, ZNF451, IFI44, KLK8, SACS, PTHLH, SPTSSA, MAL, EIF2AK2, ALDH1A2, ARPC1A, GALNT11,
GPR137B, VPS13C, CRIP2, PHYH, LST1, FEZ2, CEP15, MYO5A, TGFA, MLF1, BCL2A1, SLC27A2, SP110, STK3, MOCS2, CCN5, SPINT2, CPQ, CADM1, RLIG1, COL17A1, FAM8A1, PRKAR2B, RLN2, SLC35A3,
LTF, RAB32, DAZAP2, DHRS9, TIMM8B, ACYP2, CAV1, SDHAF3, SLC31A2, OAS2, ACP3, EZH2, FCHSD2, GPNMB, PLAAT4, CXCL11, SLFN12, DLL3, APIP, ISG20, SKAP2, SLC12A1, MFF, OSTM1

Set: OAZ1
ornithine decarboxylase antizyme 1. The protein encoded by this gene belongs to the ornithine decarboxylase antizyme family, which plays a role in cell growth and proliferation by regulating intracellular polyamine levels. Expression of antizymes requires +1 ribosomal frameshifting, which is enhanced by high levels of polyamines. Antizymes in turn bind to and inhibit ornithine decarboxylase (ODC), the key enzyme in polyamine biosynthesis; thus, completing the auto-regulatory circuit. This gene encodes antizyme 1, the first member of the antizyme family, that has broad tissue distribution, and negatively regulates intracellular polyamine levels by binding to and targeting ODC for degradation, as well as inhibiting polyamine uptake. Antizyme 1 mRNA contains two potential in-frame AUGs; and studies in rat suggest that alternative use of the two translation initiation sites results in N-terminally distinct protein isoforms with different subcellular localization. Alternatively spliced transcript variants have also been noted for this gene. [provided by RefSeq, Dec 2014] (NCBI Entrez Gene Database, 4946)
Link: https://ncbi.nlm.nih.gov/gene/4946
